CPC014 PC3 6H-rf 01079-10.0
Homo sapiens, Enrichr library LINCS L1000 Chem Pert

Set type: genes differentially expressed after treatment with a drug or compound
Resource: https://clue.io/

Up-regulated or higher (40):
- AAK1 (AP2 associated kinase 1)
- ALDH3A2 (aldehyde dehydrogenase 3 family member A2)
- ALOX5AP (arachidonate 5-lipoxygenase activating protein)
- APMAP (adipocyte plasma membrane associated protein)
- ARHGAP11A (Rho GTPase activating protein 11A)
- ARL2BP (ARF like GTPase 2 binding protein)
- BCKDHB (branched chain keto acid dehydrogenase E1 subunit beta)
- BMP3 (bone morphogenetic protein 3)
- CCL2 (C-C motif chemokine ligand 2)
- CDK18 (cyclin dependent kinase 18)
- COPS8 (COP9 signalosome subunit 8)
- CUL4B (cullin 4B)
- CUL5 (cullin 5)
- DNTTIP2 (deoxynucleotidyltransferase terminal interacting protein 2)
- GGCX (gamma-glutamyl carboxylase)
- HLA-DRA (major histocompatibility complex, class II, DR alpha)
- HSPG2 (heparan sulfate proteoglycan 2)
- IDUA (alpha-L-iduronidase)
- IL6ST (interleukin 6 cytokine family signal transducer)
- INF2 (inverted formin 2)
- ING1 (inhibitor of growth family member 1)
- INSRR (insulin receptor related receptor)
- INTS9 (integrator complex subunit 9)
- ITGA8 (integrin subunit alpha 8)
- KRT5 (keratin 5)
- LOC100508797
- NEU2 (neuraminidase 2)
- NPAS1 (neuronal PAS domain protein 1)
- NRG1 (neuregulin 1)
- PARD3 (par-3 family cell polarity regulator)
- PDLIM4 (PDZ and LIM domain 4)
- PGAM1 (phosphoglycerate mutase 1)
- PPP1R7 (protein phosphatase 1 regulatory subunit 7)
- PUS7L (pseudouridine synthase 7 like)
- RTN3 (reticulon 3)
- SEC23A (SEC23 homolog A, COPII component)
- TNFAIP8 (TNF alpha induced protein 8)
- TRAM2 (translocation associated membrane protein 2)
- XPO7 (exportin 7)
- ZNF329 (zinc finger protein 329)

Down-regulated or lower (21):
- BABAM2 (BRISC and BRCA1 A complex member 2)
- ARPP19 (cAMP regulated phosphoprotein 19)
- CNTNAP1 (contactin associated protein 1)
- ARL4C (ARF like GTPase 4C)
- TERF2IP (TERF2 interacting protein)
- CLOCK (clock circadian regulator)
- CCDC59 (coiled-coil domain containing 59)
- ZNF79 (zinc finger protein 79)
- CADM4 (cell adhesion molecule 4)
- ETHE1 (ETHE1 persulfide dioxygenase)
- ZNHIT6 (zinc finger HIT-type containing 6)
- ADGRB3 (adhesion G protein-coupled receptor B3)
- TNFRSF4 (TNF receptor superfamily member 4)
- PTPRK (protein tyrosine phosphatase receptor type K)
- GAP43 (growth associated protein 43)
- GDPD5 (glycerophosphodiester phosphodiesterase domain containing 5)
- AMACR (alpha-methylacyl-CoA racemase)
- DMAC2 (distal membrane arm assembly component 2)
- C1QL1 (complement C1q like 1)
- CALM1 (calmodulin 1)
- ASGR2 (asialoglycoprotein receptor 2)
